CPC006 PL21 6H-azd8055-10.0
Homo sapiens, Enrichr library LINCS L1000 Chem Pert

Set type: genes differentially expressed after treatment with a drug or compound
Resource: https://clue.io/

Up-regulated or higher (73):
- INPP4A (inositol polyphosphate-4-phosphatase type I A)
- APEH (acylaminoacyl-peptide hydrolase)
- FOXM1 (forkhead box M1)
- SHB (SH2 domain containing adaptor protein B)
- GTF2H3 (general transcription factor IIH subunit 3)
- HAVCR1 (hepatitis A virus cellular receptor 1)
- COPZ2 (coat protein complex I subunit zeta 2)
- BIRC2 (baculoviral IAP repeat containing 2)
- LOXL1 (lysyl oxidase like 1)
- CTRB2 (chymotrypsinogen B2)
- KPNA6 (karyopherin subunit alpha 6)
- GRM4 (glutamate metabotropic receptor 4)
- SNHG20 (small nucleolar RNA host gene 20)
- ALDH1A2 (aldehyde dehydrogenase 1 family member A2)
- PKP3 (plakophilin 3)
- CXCL3 (C-X-C motif chemokine ligand 3)
- SMC1A (structural maintenance of chromosomes 1A)
- PVALB (parvalbumin)
- PVR (PVR cell adhesion molecule)
- SYT11 (synaptotagmin 11)
- POU5F1B (POU class 5 homeobox 1B)
- CCND2 (cyclin D2)
- CARD8 (caspase recruitment domain family member 8)
- CALU (calumenin)
- MTCL1 (microtubule crosslinking factor 1)
- FOXN3 (forkhead box N3)
- CTSS (cathepsin S)
- IL5RA (interleukin 5 receptor subunit alpha)
- ZNF365 (zinc finger protein 365)
- LRPAP1 (LDL receptor related protein associated protein 1)
- ZNF821 (zinc finger protein 821)
- ADIPOR2 (adiponectin receptor 2)
- CLIP1 (CAP-Gly domain containing linker protein 1)
- EI24 (EI24 autophagy associated transmembrane protein)
- INPP5D (inositol polyphosphate-5-phosphatase D)
- ART3 (ADP-ribosyltransferase 3 (inactive))
- PTPRA (protein tyrosine phosphatase receptor type A)
- CHML (CHM like Rab escort protein)
- INTS9 (integrator complex subunit 9)
- GYS1 (glycogen synthase 1)
- HIGD2A (HIG1 hypoxia inducible domain family member 2A)
- SORBS3 (sorbin and SH3 domain containing 3)
- DTL (denticleless E3 ubiquitin protein ligase adapter)
- ARID3B (AT-rich interaction domain 3B)
- EDEM1 (ER degradation enhancing alpha-mannosidase like protein 1)
- DHRS12 (dehydrogenase/reductase 12)
- BNC2 (basonuclin zinc finger protein 2)
- CAPRIN1 (cell cycle associated protein 1)
- PAGR1 (PAXIP1 associated glutamate rich protein 1)
- NR2E3 (nuclear receptor subfamily 2 group E member 3)
- IFRD1 (interferon related developmental regulator 1)
- CCNC (cyclin C)
- TBC1D1 (TBC1 domain family member 1)
- CNTN2 (contactin 2)
- DTNA (dystrobrevin alpha)
- PRR5 (proline rich 5)
- HIGD1B (HIG1 hypoxia inducible domain family member 1B)
- CSF3R (colony stimulating factor 3 receptor)
- ERAP1 (endoplasmic reticulum aminopeptidase 1)
- MMP1 (matrix metallopeptidase 1)
- APOF (apolipoprotein F)
- CA4 (carbonic anhydrase 4)
- PMM2 (phosphomannomutase 2)
- CTSZ (cathepsin Z)
- LSM14A (LSM14A mRNA processing body assembly factor)
- AASS (aminoadipate-semialdehyde synthase)
- ADCYAP1 (adenylate cyclase activating polypeptide 1)
- CGGBP1 (CGG triplet repeat binding protein 1)
- CCKBR (cholecystokinin B receptor)
- AAK1 (AP2 associated kinase 1)
- CXCL5 (C-X-C motif chemokine ligand 5)
- RASL10A (RAS like family 10 member A)
- CFH (complement factor H)

Down-regulated or lower (61):
- HLA-B (major histocompatibility complex, class I, B)
- ESRRA (estrogen related receptor alpha)
- GNAT1 (G protein subunit alpha transducin 1)
- ZNF84 (zinc finger protein 84)
- NCK2 (NCK adaptor protein 2)
- SLC27A3 (solute carrier family 27 member 3)
- PTK2 (protein tyrosine kinase 2)
- RAB3GAP1 (RAB3 GTPase activating protein catalytic subunit 1)
- ADAMTS2 (ADAM metallopeptidase with thrombospondin type 1 motif 2)
- DNAJC9 (DnaJ heat shock protein family (Hsp40) member C9)
- CBFA2T2 (CBFA2/RUNX1 partner transcriptional co-repressor 2)
- FZD7 (frizzled class receptor 7)
- GABRR2 (gamma-aminobutyric acid type A receptor subunit rho2)
- JUN (Jun proto-oncogene, AP-1 transcription factor subunit)
- CORO1A (coronin 1A)
- CD320 (CD320 molecule)
- CCHCR1 (coiled-coil alpha-helical rod protein 1)
- ADAM3A (ADAM metallopeptidase domain 3A (pseudogene))
- AHCYL2 (adenosylhomocysteinase like 2)
- SNCA (synuclein alpha)
- CRTAP (cartilage associated protein)
- APOC4 (apolipoprotein C4)
- ZZEF1 (zinc finger ZZ-type and EF-hand domain containing 1)
- CACYBP (calcyclin binding protein)
- ASS1 (argininosuccinate synthase 1)
- FPR3 (formyl peptide receptor 3)
- DSG2 (desmoglein 2)
- ADAMTSL3 (ADAMTS like 3)
- USP7 (ubiquitin specific peptidase 7)
- DUSP4 (dual specificity phosphatase 4)
- ATP5MJ (ATP synthase membrane subunit j)
- ZSCAN16 (zinc finger and SCAN domain containing 16)
- GOSR2 (golgi SNAP receptor complex member 2)
- SSBP2 (single stranded DNA binding protein 2)
- CCND3 (cyclin D3)
- LHCGR (luteinizing hormone/choriogonadotropin receptor)
- DNAJC4 (DnaJ heat shock protein family (Hsp40) member C4)
- PTGER4 (prostaglandin E receptor 4)
- CCL11 (C-C motif chemokine ligand 11)
- CFLAR (CASP8 and FADD like apoptosis regulator)
- CROCC (ciliary rootlet coiled-coil, rootletin)
- CALM1 (calmodulin 1)
- ZSCAN12 (zinc finger and SCAN domain containing 12)
- ACAT1 (acetyl-CoA acetyltransferase 1)
- ZP2 (zona pellucida glycoprotein 2)
- USP22 (ubiquitin specific peptidase 22)
- NAXD (NAD(P)HX dehydratase)
- ZYX (zyxin)
- CORIN (corin, serine peptidase)
- ATP11B (ATPase phospholipid transporting 11B (putative))
- MELK (maternal embryonic leucine zipper kinase)
- EML3 (EMAP like 3)
- HEMK1 (HemK methyltransferase 1, mitochondrial release factors N(5)-glutamine)
- CADM4 (cell adhesion molecule 4)
- CLSTN1 (calsyntenin 1)
- PRB1 (proline rich protein BstNI subfamily 1)
- ZNRF4 (zinc and ring finger 4)
- CDK2 (cyclin dependent kinase 2)
- RAI14 (retinoic acid induced 14)
- CENPC (centromere protein C)
- ZNF839 (zinc finger protein 839)
